Organism: Homo sapiens
Source: Enrichr library LINCS L1000 Chem Pert
Set type: genes differentially expressed after treatment with a drug or compound
Resource: https://clue.io/

Up-regulated or higher (46):
- ACAN (aggrecan)
- ACKR4 (atypical chemokine receptor 4)
- AKR7A2 (aldo-keto reductase family 7 member A2)
- ALDH4A1 (aldehyde dehydrogenase 4 family member A1)
- ALPG (alkaline phosphatase, germ cell)
- ARHGAP25 (Rho GTPase activating protein 25)
- ATP5PF (ATP synthase peripheral stalk subunit F6)
- BAZ2A (bromodomain adjacent to zinc finger domain 2A)
- CACNA2D2 (calcium voltage-gated channel auxiliary subunit alpha2delta 2)
- CD40 (CD40 molecule)
- CHCHD7 (coiled-coil-helix-coiled-coil-helix domain containing 7)
- CNTN1 (contactin 1)
- CST8 (cystatin 8)
- CUL5 (cullin 5)
- CUL9 (cullin 9)
- CYP1A2 (cytochrome P450 family 1 subfamily A member 2)
- DYNLL1 (dynein light chain LC8-type 1)
- ENSA (endosulfine alpha)
- GOLGB1 (golgin B1)
- GPER1 (G protein-coupled estrogen receptor 1)
- GPHN (gephyrin)
- GREM1 (gremlin 1, DAN family BMP antagonist)
- HAX1 (HCLS1 associated protein X-1)
- HBB (hemoglobin subunit beta)
- HECA (HECA ribonucleoprotein granule regulator)
- HIGD1B (HIG1 hypoxia inducible domain family member 1B)
- HNRNPA3 (heterogeneous nuclear ribonucleoprotein A3)
- IFNAR1 (interferon alpha and beta receptor subunit 1)
- IFT81 (intraflagellar transport 81)
- INF2 (inverted formin 2)
- ING1 (inhibitor of growth family member 1)
- ITGB1BP2 (integrin subunit beta 1 binding protein 2)
- KLF3-AS1 (KLF3 antisense RNA 1)
- LSM14A (LSM14A mRNA processing body assembly factor)
- MAPKBP1 (mitogen-activated protein kinase binding protein 1)
- MNAT1 (MNAT1 component of CDK activating kinase)
- MOG (myelin oligodendrocyte glycoprotein)
- P2RY13 (purinergic receptor P2Y13)
- PPP1R14D (protein phosphatase 1 regulatory inhibitor subunit 14D)
- PREPL (prolyl endopeptidase like)
- RPA2 (replication protein A2)
- STIMATE (STIM activating enhancer)
- TRAF5 (TNF receptor associated factor 5)
- VPS26C (VPS26 endosomal protein sorting factor C)
- ZNF821 (zinc finger protein 821)
- ZNF83 (zinc finger protein 83)

Down-regulated or lower (112):
- ABCA5 (ATP binding cassette subfamily A member 5)
- ABCA6 (ATP binding cassette subfamily A member 6)
- ABHD5 (abhydrolase domain containing 5, lysophosphatidic acid acyltransferase)
- ADAR (adenosine deaminase RNA specific)
- ADGRA2 (adhesion G protein-coupled receptor A2)
- ADGRE3 (adhesion G protein-coupled receptor E3)
- ALOX12 (arachidonate 12-lipoxygenase, 12S type)
- ALOX12B (arachidonate 12-lipoxygenase, 12R type)
- AMD1 (adenosylmethionine decarboxylase 1)
- APOA1 (apolipoprotein A1)
- AQP1 (aquaporin 1 (Colton blood group))
- ARAP3 (ArfGAP with RhoGAP domain, ankyrin repeat and PH domain 3)
- ARHGAP26 (Rho GTPase activating protein 26)
- ARL1 (ARF like GTPase 1)
- ASNS (asparagine synthetase (glutamine-hydrolyzing))
- ASPH (aspartate beta-hydroxylase)
- ASTN1 (astrotactin 1)
- ATP2C1 (ATPase secretory pathway Ca2+ transporting 1)
- ATP6V1D (ATPase H+ transporting V1 subunit D)
- ATRAID (all-trans retinoic acid induced differentiation factor)
- BCL6 (BCL6 transcription repressor)
- BHLHE40 (basic helix-loop-helix family member e40)
- BTN2A2 (butyrophilin subfamily 2 member A2)
- C7 (complement C7)
- CARMIL1 (capping protein regulator and myosin 1 linker 1)
- CASK (calcium/calmodulin dependent serine protein kinase)
- CCL5 (C-C motif chemokine ligand 5)
- CD3E (CD3 epsilon subunit of T-cell receptor complex)
- CDC16 (cell division cycle 16)
- CDC27 (cell division cycle 27)
- CDC40 (cell division cycle 40)
- CDC6 (cell division cycle 6)
- CDKN2D (cyclin dependent kinase inhibitor 2D)
- CHRNA4 (cholinergic receptor nicotinic alpha 4 subunit)
- CIAO3 (cytosolic iron-sulfur assembly component 3)
- CNOT4 (CCR4-NOT transcription complex subunit 4)
- COX5B (cytochrome c oxidase subunit 5B)
- CPNE6 (copine 6)
- CPOX (coproporphyrinogen oxidase)
- CREBL2 (cAMP responsive element binding protein like 2)
- CRNN (cornulin)
- CYBB (cytochrome b-245 beta chain)
- DCAKD (dephospho-CoA kinase domain containing)
- DDX31 (DEAD-box helicase 31)
- DLEC1 (DLEC1 cilia and flagella associated protein)
- DLGAP4 (DLG associated protein 4)
- DPAGT1 (dolichyl-phosphate N-acetylglucosaminephosphotransferase 1)
- EED (embryonic ectoderm development)
- EHMT1 (euchromatic histone lysine methyltransferase 1)
- EIF2B3 (eukaryotic translation initiation factor 2B subunit gamma)
- EIF4EBP1 (eukaryotic translation initiation factor 4E binding protein 1)
- ESRRA (estrogen related receptor alpha)
- ESYT1 (extended synaptotagmin 1)
- ETAA1 (ETAA1 activator of ATR kinase)
- ETF1 (eukaryotic translation termination factor 1)
- FAIM (Fas apoptotic inhibitory molecule)
- FAM149A (family with sequence similarity 149 member A)
- FAM149B1 (family with sequence similarity 149 member B1)
- FAM50A (family with sequence similarity 50 member A)
- FNDC4 (fibronectin type III domain containing 4)
- FOLH1 (folate hydrolase 1)
- FYN (FYN proto-oncogene, Src family tyrosine kinase)
- GABRG2 (gamma-aminobutyric acid type A receptor subunit gamma2)
- GATA1 (GATA binding protein 1)
- GPR65 (G protein-coupled receptor 65)
- GPX7 (glutathione peroxidase 7)
- GRN (granulin precursor)
- GTF2E2 (general transcription factor IIE subunit 2)
- GUCY1A2 (guanylate cyclase 1 soluble subunit alpha 2)
- H2AC4 (H2A clustered histone 4)
- H2AC6 (H2A clustered histone 6)
- HAL (histidine ammonia-lyase)
- HDGFL3 (HDGF like 3)
- HTR3A (5-hydroxytryptamine receptor 3A)
- IARS2 (isoleucyl-tRNA synthetase 2, mitochondrial)
- IKBKE (inhibitor of nuclear factor kappa B kinase subunit epsilon)
- KIF14 (kinesin family member 14)
- MACF1 (microtubule actin crosslinking factor 1)
- MBTPS1 (membrane bound transcription factor peptidase, site 1)
- NR1H2 (nuclear receptor subfamily 1 group H member 2)
- OGFRL1 (opioid growth factor receptor like 1)
- OPLAH (5-oxoprolinase, ATP-hydrolysing)
- PAFAH1B1 (platelet activating factor acetylhydrolase 1b regulatory subunit 1)
- PLEKHH3 (pleckstrin homology, MyTH4 and FERM domain containing H3)
- PLXNA1 (plexin A1)
- PSMG1 (proteasome assembly chaperone 1)
- PTPRC (protein tyrosine phosphatase receptor type C)
- PVR (PVR cell adhesion molecule)
- RAB31 (RAB31, member RAS oncogene family)
- RFX5 (regulatory factor X5)
- RGS9 (regulator of G protein signaling 9)
- RPL18 (ribosomal protein L18)
- SACK1E (scaffolding CK1 anchoring protein E)
- SLC22A1 (solute carrier family 22 member 1)
- SLC37A4 (solute carrier family 37 member 4)
- SMC4 (structural maintenance of chromosomes 4)
- SMNDC1 (survival motor neuron domain containing 1)
- SSTR3 (somatostatin receptor 3)
- TFAP2A (transcription factor AP-2 alpha)
- TGFBR2 (transforming growth factor beta receptor 2)
- TNFRSF25 (TNF receptor superfamily member 25)
- TRAM2 (translocation associated membrane protein 2)
- UBE3C (ubiquitin protein ligase E3C)
- XBP1 (X-box binding protein 1)
- ZNF93 (zinc finger protein 93)
- ZNHIT1 (zinc finger HIT-type containing 1)
- ZPBP (zona pellucida binding protein)
- ZRSR2 (zinc finger CCCH-type, RNA binding motif and serine/arginine rich 2)
- ZSCAN12 (zinc finger and SCAN domain containing 12)
- ZSCAN16 (zinc finger and SCAN domain containing 16)
- ZYX (zyxin)
- ZZEF1 (zinc finger ZZ-type and EF-hand domain containing 1)

Gene list: CPC006 HCC515 24H-BRD-K41859756-10.0
